Screen: Increased resistance to virus in Calu-3, Virus: SARS-CoV-2/SB3-TYAGNC 0.0005 MOI
Species: Homo sapiens
Database: BioGRID ORCS
Description: A genome-wide CRISPR screen was carried out to select for host factors required for SARS-CoV-2 cytotoxicity. Positive hits were identified using a modified quantitative genetic interaction (qGI) scoring method.  None of the identified gene hits selected by SARS-CoV-2 exposure were identified as essential fitness genes in the accompanying cell-essential CRISPR screen in the same cell line. (Virus exposure for 43 days at MOI = 0.0005.)
Cells: Calu-3 (Lung Adenocarcinoma Cell Line)
Setup: Virus Exposure, 43 Days, Virus: SARS-CoV-2/SB3-TYAGNC 0.0005 MOI
Phenotype: response to virus
Library: Toronto Knockout version 3 (TKOv3) (CRISPRn, knockout, Cas9)
Format: Pool, positive selection
Genes scored: 17810
Analysis: Quantitative genetic interaction (qGI) method (Chan, 2022)
Hit criterion: Score.1 (Differential score) > 0.0 AND Score.2 (FDR) < 0.2
Study: Chan K (2022), PMID 36597481

Hits (11):
- ACE2 (angiotensin converting enzyme 2): Differential score 4.35
- TMPRSS2 (transmembrane serine protease 2): Differential score 2.97
- IRF9 (interferon regulatory factor 9): Differential score 2.31
- SELENOI (selenoprotein I): Differential score 2.19
- KMT2C (lysine methyltransferase 2C): Differential score 2.17
- GDF11 (growth differentiation factor 11): Differential score 2.14
- ZNF292 (zinc finger protein 292): Differential score 1.97
- SLC12A4 (solute carrier family 12 member 4): Differential score 1.97
- HAP1 (huntingtin associated protein 1): Differential score 1.89
- RIC8A (RIC8 guanine nucleotide exchange factor A): Differential score 1.84
- F2R (coagulation factor II thrombin receptor): Differential score 1.73
